SNAI1 OE HUMAN GSE14773 CREEDSID GENE 371 UP
Homo sapiens, ChEA3 benchmark signatures

Content: genes that go up after a single transcription factor is knocked out, knocked down or overexpressed (GEO study)

Genes (281):
ACBD6, ADAMTS17, ADGRG2, ADK, ADM, AGL, AHRR, AIFM2, ALDH1A3, ANKRA2, ANKRD1, APOBEC3G, ARHGAP9, ARHGEF9, ARL15, ASCL2, ATOSA, ATP6V0A4, BCAS3, BEX2, BHLHE40, BPGM, CAB39L, CARD6, CAVIN3,
CCDC3, CCL2, CCL20, CCNB1IP1, CCNG1, CCR7, CDK8, CEBPD, CERK, CHI3L1, CLDN7, CPB2, CREBRF, CRYZ, CTSK, CUX2, CXCL14, CXCL8, CXXC5, CYB5B, CYB5D2, CYB5R2, CYP4V2, CYS1, DANCR,
DBNDD1, DBP, DCUN1D3, DHRS2, DHRS3, DHX32, DKK4, DLEU2, DLGAP1-AS2, DNAJB6, DOCK11, DOCK9, DOK7, DSP, DUSP13B, DUSP2, EDN3, EGLN3, EGR1, EGR2, EGR3, EHF, ELOVL7, ENTREP2, EPS8,
ERVMER34-1, ESRP1, ETNK1, ETV3, F8, FAM169A, FBXW4, FGF13, FGF19, FGF3, FGF9, FLRT3, FNBP1L, FOS, FOSB, GAD1, GADD45A, GAS5, GGPS1, GNG11, GSTM4, GYG2, H1-2, H2AC18, H2AC6,
H2AC7, H2BC10, H2BC12, H2BC12L, H2BC21, H2BC4, H2BC5, H2BC6, H2BC7, H2BC9, H4C8, HCCS, HCG11, HIF1A, HMGB3, HMOX1, HSCB, HSD17B10, HTRA1, ID2, IER2, IFI27, IGFBP7, IGSF21, ILDR1,
INHBB, INHBE, INPP4B, INSIG1, INTS2, ISG20, ISM1, JUN, KANK4, KBTBD7, KCNJ4, KCNJ5, KDM7A, KLF10, KLF11, KLHL24, KRT71, KYAT3, LIF, LIG4, LINC00400, LINC01003, LIPG, LOXL1, LRBA,
LRP8, LRRC75A, MAGEA12, MAL2, MAML2, MARCKSL1, MCOLN3, MCTP1, ME1, MGLL, MIR22HG, MPZL2, MT-CO3, MUC16, MUCL1, MYH7B, NAPG, NCKAP1, NCR3LG1, NEAT1, NELL2, NES, NFAT5, NFIB, NFKBIZ,
NINJ2, NLRP11, NMRAL2P, NTM, NUDT19, NUDT6, NUPR1, OLMALINC, OR7E14P, ORC1, OTUD6B-AS1, PAN3, PARM1, PCSK9, PDE4D, PDGFA, PDP1, PEMT, PHF14, PMM2, PNPLA4, POLR1D, POPDC3, PPL, PRR9,
PSG1, PTPRZ1, RAB42, RABGGTB, RAP1A, RARRES2, RASA1, RASA4, RBM3, RETREG1, RPGR, RPL15, RPL23, RPL27A, RRM2B, RSL1D1, S100A13, SAT1, SCD, SCN4B, SCN5A, SDK1, SERPINB9P1, SFT2D2, SH3RF3,
SLC25A12, SLC27A2, SLC2A1, SLC36A4, SLC39A10, SLC66A1LP, SLC7A11, SLC9D1, SMYD3, SNHG5, SNHG8, SNORD104, SNTB1, STARD4, STK39, STRA6, SUSD4, SYK, SYNE3, TANK, TBC1D22A, TCHH, TH, TMEM117, TMEM135,
TMEM139, TMEM170B, TNFAIP8, TNFRSF10D, TNFRSF11B, TNFSF10, TNNC1, TP53TG3B, TPRXL, TRAPPC2, TRIB2, TRIM2, TRIM73, TTC29, TTPA, USH1C, VPS26C, WLS, WRN, WWP1, ZBED5-AS1, ZFAS1, ZIC2, ZNF222, ZNF223,
ZNF227, ZNF35, ZNF468, ZNF558, ZNF559, ZNRF3
